Spironolactone-300 mg/kg in CMC-Rat-Heart-1d
Rattus norvegicus, Enrichr library DrugMatrix

Set type: genes differentially expressed in rat or human cells and tissues after a compound
Resource: https://ntp.niehs.nih.gov/drugmatrix/

Up-regulated or higher (300):
Abcb6, Abcf1, Acaa2, Acad8, Acadl, Acadm, Acadvl, Acox1, Actn2, Adamtsl4, Adora3, Afg3l2, Agl, Agrn, Aifm1, Ak3, Akr1b1, Akr1c14, Alas1, Alb, Alpk3, Anapc11, Ankmy2, Anp32e, Anxa2,
Apoa1, Apoa2, Apoc1, Apoe, Asah1, Atp1b3, Atp2b1, Atp5f1a, Atp5mc3, Bag3, Banf1, Baz1b, Bcas2, Bckdhb, Bhlhe41, Bnip1, Bola1, Bpnt1, Brox, Bsg, C17h6orf62-ps1, C20h6orf136, Canx, Cast, Cbr4,
Ccdc141, Ccdc47, Ccl2, Ccl5, Cd36, Cdk19, Cdv3l1, Clic2, Clic5, Clpp, Clpx, Cmbl, Coa5, Cops4, Copz1, Coq10a, Cox10, Cox14, Cox17, Cox6a2, Cox7b, Cpd, Crat, Cryab, Csde1,
Ctbs, Ctnnal1, Cyp2c6, Cyp3a18, Cyp3a23-3a1, Cyp4b1, Dab2ip, Dapk1, Ddc, Ddx6, Decr1, Dennd4b, Dhrs7c, Dlat, Dlc1, Doc2g, Dpagt1, Dpp7, Dsp, Dus1l, Egln1, Ehd2, Eif5, Emc3, Ephx1,
Etfb, Ets1, Fabp1, Fahd2a, Fam76a, Fam89b, Fbxw5, Fh, Fhl2, Fmc1, Fth1, G3bp2, Gadd45a, Gc, Gda, Gpc1, Grpel1, Gsta2, Gstm1, Hadh, Hadhb, Hbp1, Herpud1, Higd2a, Hmox1,
Hp, Hprt1, Hrc, Hrg, Hspa8, Hspb6, Idh3g, Inhbe, Irf2bpl, Itga7, Ivd, Jam2, Kat2b, Klf9, Ldb3, Ldhb, LOC100125365, LOC120101643, LOC690109, Luc7l2, Lzts2, Map2k5, Marchf6, Mat2b, Mavs,
Mfn1, Mgst1, Mrfap1, Mrpl42, Mrpl43, Mrps18b, Mrps9, Mtarc2, Mtus1, Mybpc3, Mylk3, Mypn, Napg, Ncl-ps1, Ndufa5, Ndufb8, Ndufs7, Nedd4, Nexn, Nfe2l2, Nit1, Nit2, Nlgn2, Nnt, Nomo1,
Npy, Nrbp2, Obscn, Oxr1, Pcca, Pcmtd2, Pde4dip, Pdk1, Pdk2, Pdk4, Pdp1, Pecr, Penk, Pkig, Pmpca, Pnpla2, Pnrc2, Podxl, Pole4, Ppp1ca, Ppp1cc, Ppp2ca, Prdx1, Prdx2, Prph,
Psma4, Psmb3, Psmb7, Psmc2, Psmd12, Psmd4, Psme1, Psme4, Ptp4a3, Ptpa, Pts, Puf60, Ramp2, Rangrf, Rapgef5, Rbm39, Rbpms2, Retsat, Rnpep, Rpl12, Rpl39, Rps19, Rps20, Rps3a, Rps6,
Rrad, Rraga, RT1-Da, Rtl8a, Samm50, Sar1b, Schip1, Scn7a, Sdhb, Sds, Selenbp1, Selenop, Serf2, Serpina3c, Serping1, Sert1, Sesn1, Sf3b2, Shank3, Slc16a1, Slc25a20, Slc25a30, Slc4a3, Slc6a8, Slpi,
Smad5, Smurf2, Snn, Snrpel1, Snx33, Sorbs1, Sparcl1, Spp2, Sptbn1, Srp68, Srsf11, Ssc4d, Stat3, Suclg1, Sult1e1, Dst, Tbc1d2b, Tcea3, Tcp1, Tie1, Timm17a, Tle5, Tmed2, Tmem38a, Tmem50b,
Tmt1a, Tnni3, Tprg1l, Trak2, Trim63, Trim72, Tsc22d1, Tspan12, Tst, Ttn, Txnip, Ugt2b15, Uqcrc2, Usp2, Vdac3, Vps25, Vps29, Vps4a, Wbp1l, Wbp2, Xirp1, Ybx1, Ypel3, Zeb1, Zfp36l2

Down-regulated or lower (300):
Abhd8, Abi1, Abra, Acads, Acot13, Acta1, Actr10, Adprhl1, Akt1, Akt2, Alas2, Ankrd13c, Anxa5, Apln, Araf, Arf4, Arf5, Arid2, Arl2bp, Arl6ip5, Arl8b, Asic3, Atp5f1c, Atp5f1d, Atp5mc2,
Atp5mf, Babam2, Bmal1, Bola3, Bpgm, Bri3, Btbd1, C1qbp, Calm2, Calm3, Card19, Casq1, Cav1, Ccn2, Ccn3, Ccnd2, Cd48, Cdc42, Cdc42ep3, Cdc5l, Cfap20, Cfl1, Chchd3, Chordc1, Chpt1,
Churc1, Ciao2b, Ciapin1, Cidea, Cisd1, Ckm, Clta, Cltc, Cmc1, Col14a1, Col4a1, Col5a3, Col6a3, Cope, Cops9, Cox5a, Cox7a2l, Cox8b, Cs, Csrp1, Cstb, Ctbp1, Cxxc5, Cycs, Ddit4l,
Ddx27, Depp1, Dhrs11, Dnpep, Dnttip2, Dstn, Dusp3, Dusp7, Dynll1, Dyrk2, Ece1, Eef1b2, Eef1g, Egln3, Ehd4, Eif2s2, Eln, Enc1, Esam, Esd, Fam111a, Fam162a, Fblim1, Fbln5, Fech,
Fhl1, Flna, Fxr2, G0s2, Gask1b, Gbe1, Ghdc, Gpx3, Gtf2h5, Guk1, H2ax, Hacd1, Hk1, Hmga2, Hmgn1, Hmgn3, Hsbp1, Hspa5, Hspb3, Hspb7, Hspe1, Ibsp, Ier2, Igfbp3, Igfbp5,
Inha, Inpp5a, Iqsec2, Jkamp, Kank1, Kdelr2, Krcc1, Lage3, Lamb2, Lamp1, Lamtor3, Ldha, Ldhal1, Lhfpl6, Lmcd1, Lmod2, Loxl1, Lrpprc, Lsm5, Ltap1, Ltbp4, Lum, Maf1, Mag, Manf,
Mdh1, Mdh2, Me3, Mfap5, Mfn2, Mgat3, Mgp, Micos10, Miga2, Mlip, Mpc1, Mrpl17, Mrpl27, Mrpl41, Mrpl53, Mrps16, Mrps35, Mrps5, Mrps7, Mtx2, Myl3, Nae1, Nap1l4, Ndufa3, Ndufb5,
Ndufs6, Ndufv2, Nme2, Nptn, Nptxr, Nrep, Nudt4, Pacc1, Pcbp1, Pccb, Pcolce, Pcsk7, Pdlim1, Pdlim3, Pgam1, Pgap6, Pgk1, Phb2, Phlda3, Phospho1, Pkdcc, Plat, Plin3, Pls3, Pmp22,
Popdc2, Postn, Ppif, Ppp1cb, Psmd3, Ptgr2, Ptpn11, Qki, Rab3a, Rab5if, Rack1, Ran, Rbbp7, Rbis, Rbm8a, RGD1561117, RGD1561181, Rnasek, Rpl10, Rpl23, Rpl29, Rpl32, Rpl6, Rps10, Rps11,
Rps15, Rps17, Rps8, Rpsa, S100a16, S100a4, Sdhd, Sec11a, Selenof, Selenow, Serpini2, Sgcb, Sh2b1, Sh3bgr, Shmt2, Slc25a3, Slc25a4, Sln, Smtn, Snrnp27, Snrpb, Snx3, Sorbs2, Sparc, Spink8,
Ssr2, Stard7, Stau1, Strn4, Sub1, Sumo3, Swi5, Tagln, Tagln2, Tbca, Tceal8, Tfrc, Timm10, Timm21, Tln2, Tmcc2, Tmed9, Tmod1, Tob2, Tomm22, Tpm1, Tpm2, Tpm4, Tppp3, Tpt1,
Tsc22d4, Tspan3, Tuba1b, Tubb4b, Tubb5, Txlnb, Ubl3, Ucp2, Uqcrh, Urod, Usf2, Usp5, Vdac2, Vegfa, Vim, Vps51, Vtn, Vwf, Wdr1, Wdr83os, Wsb2, Ybx3, Ywhae, Ywhah, Zfand6
